Organism: Rattus norvegicus
Source: Enrichr library DrugMatrix
Set type: genes differentially expressed in rat or human cells and tissues after a compound
Resource: https://ntp.niehs.nih.gov/drugmatrix/

Up-regulated or higher (271):
Msl2, Sp110, Mxd4, Rhog, Ybx3, Cnp, Mtmr10, Vim, Otud4, Lgals3, Ndufb11, Ppp1r18, Sult1a1, Rpl32, Ppfibp1, Dennd5a, Flna, Stk10, Slc40a1, Hif1a, Ldha, Arrb2, Ifngr1, Myadm, Shank3,
Nme2, Rtn1, Lypla2, Cd40, Shmt2, Ramp2, C1qa, Rps19, Tsen34, Pld4, Fads1, Tacr1, Cdk19, Slc39a10, Hnrnpm, HIAT1, RT1-DMb, Hopx, Stk38, Tmem43, Phlda3, Ttyh3, Fundc1, Htra1, Cp,
Samd9, Tgm2, Gnb1, Serpinb9, Cxcl11, Marchf6, Gpnmb, Abi3bp, Xdh, Jak3, Mgp, C1qb, Myo9b, Atp6ap2, Clic2, Dab2ip, Snrpel1, Col4a1, Tcf4, Septin4, Tyrobp, Tmem51, Cxcl12, Stt3b, Pitpnb,
Fcna, Rps11, Ap2m1, Cib1, Acp5, Bzw2, Cblb, Rps3a, Vil1, Ucp2, Pecr, Fcgrt, Plcg1, Itm2c, Acp2, Cxcl10, Abi1, Cd53, Npc2, Ccl6, Glul, Pttg1ip, Apoe, Ptprj, Pitpnm1,
Lrp6, Vcam1, Smap2, Psme1, Gstp1, C2, Notch2, Mrfap1, Rps20, Rpl29, Vsir, Selenop, Eif2s1, Tmem50a, Stap1, Nrep, Mtarc2, Kank1, Ints13, Laptm5, Gmfg, Tgoln2, Adgre5, Laptm4b, Ece1,
Cr1l, Pyroxd2, Pgam1, Tuba1b, Tbc1d2b, Thada, Dock8, Larp4b, Tcf7, Aif1, Rarres2, Pnp, Fmnl2, Dnase1l3, Etnk1, Ddi2, Hspa8, Pik3cd, Cfl1, Skap2, Arl8b, Col2a1, Zfp36, Wipf1, Ubl3,
Cd47, Rassf5, Slco2b1, Prr13, Tpt1, Fermt3, Anxa1, Irf2bpl, Lrp1, Sf3b2, Irf7, Tln1, Tmem176a, Il16, Gsta3, Jchain, Serping1, Git2, Vdac3, Serf2, Mfge8, Vdac2, Stip1, Ltap1, Hmox1,
Enc1, Zdhhc20, Cdc42, Rere, Bnip3l, Fcgr3a, Ctsh, Ccnt2, Pcolce, Cdh1, Dyrk2, C1h19orf12, Gpsm3, Txnip, LOC120101643, Psma6, Gda, Fmnl1, Tmed9, Maf, Uhrf2, Ctla2a, Il18, Tln2, Arhgap27,
Ncoa1, Hbs1l, Ptpn6, LOC100125365, Lrg1, Sh3bgrl3, Arhgdib, Med20, Shisa5, Usp18, Fat1, Dusp7, C1qc, Cd63, Rnf10, Spic, Tsc22d4, RGD1561181, Ctss, Ccl5, Hip1, Ndufs7, Man1c1, Fos, LOC100910973,
Pts, Ptcd3, Dynll1, Rack1, Ltbp4, Itgb2, Fbh1, Col6a3, Atp1b1, Bri3, Calm2, Kmt2c, Grn, Tor1aip1, Smpd1, Hrg, Npy, Snx5, Tns1, Bcap31, Psmd11, Notch1, Rfc1, C1qbp, Pnpla2,
Vegfa, Dlc1, Zfp36l1, Slpi, Sparc, Casp2, Clp1, Lsp1, Icam2, Bpgm, Cxxc5, Rpl23, Son, Niban2, Acaa2, Cic, Sptbn1, Gstt3, Atrnl1, Adamtsl2, Rps8

Down-regulated or lower (329):
Abcb10 Abhd8 Abtb2 Acta2 Acyp1 Adam10 Adora3 Adra1b Akap4 Alad Alas2 Alpk3 Anapc2 Anp32e Arf5 Asic3 Asns Asxl1 Atad2 Atp1a3 Atp1b3 Atp5f1a Atp5f1d Atp5mc3 B3gnt7
Baat Babam2 Baz1b Btf3 C9h2orf69 Ca2 Canx Capn15 Capn9 Ccna2 Ccng1 Ccni Cd36 Cd37 Cd48 Cd74 Cdc45 Cdc50a Cdk1 Cdkn2c Cdr2 Cenpt Chst10 Ciao2a Cks2
Cmpk1 Copb2 Cops9 Cotl1 Cox7b Cpeb4 Cpt1a Csrp1 Cstb Ctcf Cxhxorf38 Cycs Cyp1a1 Cyp1b1 Dapk1 Dars1 Dazap1 Dctpp1 Ddx24 Ddx39a Dek Dhrs1 Dhrs11 Dnajc9 Dohh
Dpf1 Dstn Dusp2 Ebf1 Eef1b2 Eef1e1 Efnb3 Eif4a1 Eif4e2 Emb Emc6 Ercc3 Ewsr1 Faap24 Fam174a Fcmr Fech Fn3k Fnbp4 Foxa3 Foxn3 Fth1 Gadd45a Gatad2b Gclm
Gdi2 Ggh Ghdc Gldc Gorasp1 Gpha2 Gss Gsta2 Gypc H2ax H2az2 Hadh Haus4 Hemgn Hfe Hipk1 Hipk3 Hk1 Hmbs Hmga2 Hmgb1 Hmgb2 Hmgn3 Hnrnpf Hpn
Hrk Hspa5 Hspe1 Ibsp Ifrd2 Il2rb Ilk Inpp5a Inpp5b Isca1 Isca2 Jun Katnbl1 Kcna2 Kel Kgd4 Khk Kifc1 Kmt2b Kti12 Lage3 Lbr Leng9 Limd2 LOC498277
LOC641523 LOC682398 Lrba Lyz2 Maf1 Mag Mapk14 Mbd3 Med30 Memo1 Mgat3 Minpp1 Mki67 Mkrn1 Mmp14 Mmp2 Mpp1 Mrpl9 Mrps23 Mrps5 Mtus1 Muc17 Mybl2 Myh9 Myo9a
Ncapd2 Ncoa3 Ndufb10 Ndufb5 Ndufb8 Nfe2 Nlgn2 Nop10 Nptxr Nubp1 Nudt21 Nxt1 Odc1 Orm1 P2rx2 Pabir1 Pacsin2 Papss1 Pcbp1 Pck2 Pcmtd2 Pcna Pcsk7 Pdcd6ip Pdia3
Pdia4 Perp Pgap6 Pip5k1c Pkd2 Pkib Pklr Plac8 Pld2 Plrg1 Pmp22 Pola2 Polr2i Popdc2 Ppm1f Ppp1cc Ppp4r3a Prc1 Prcp Prdx2 Prdx4 Prelid1 Prg2 Prph Prpsap2
Psma1 Psma4 Psmb3 Psmb4 Psmb7 Psmc1 Psmc2 Psmd13 Ptgds Ptpa Ptpn7 Ptprc Puf60 Rab11b Racgap1 Rai14 Raly Ran Rasa3 Rb1 Rexo2 Rfc3 RGD1563521 Rhoa Rhoc
Rmnd5a Rpl10 Rpl10a Rpl12 Rpl35a Rpl39 Rpl6 Rps15 Rps17 Rps6 Rrm1 Rrp7a RT1-Da S100a4 S100a9 S100b Sars1 Scn4a Sdhb Sec22b Selenof Septin5 Serpina3m Sert1 Setd1a
Sfpq Sft2d1 Sh2b1 Skic8 Slc4a1 Slc6a18 Slc7a12 Slk Smad5 Smco4 Smim14 Spon2 Srgn Srrm2 Srsf3 Srsf5 Sstr2 Stmn1 Stx1b Swi5 Tagln Tagln2 Tbca Tdp1 Tfrc
Timm13 Tmcc2 Tmed2 Tmem14c Tnf Tnfrsf11b Tnfsf12 Top1 Tp53 Tpm4 Tpsb2 Trak2 Trir Trnt1 Tubb4b Ubqln1 Ubr7 Urod Uso1 Usp2 Vipr1 Vps51 Wdr13 Xpo1 Xpo7
Ybx1 Ypel4 Ywhah Zranb3

Set: Carmustine-16 mg/kg in Corn Oil-Rat-Spleen-5d
